Gene list: CPC008 HEPG2 6H-ncgc00242337-01-10.0
Species: Homo sapiens
Database: Enrichr library LINCS L1000 Chem Pert
Set type: genes differentially expressed after treatment with a drug or compound
Resource: https://clue.io/

Up-regulated or higher (48):
- ABAT (4-aminobutyrate aminotransferase)
- INHBE (inhibin subunit beta E)
- CPNE6 (copine 6)
- GBE1 (1,4-alpha-glucan branching enzyme 1)
- ERAP1 (endoplasmic reticulum aminopeptidase 1)
- ERGIC3 (ERGIC and golgi 3)
- CLN3 (CLN3 lysosomal/endosomal transmembrane protein, battenin)
- GPR22 (G protein-coupled receptor 22)
- APOBEC3B (apolipoprotein B mRNA editing enzyme catalytic subunit 3B)
- AAK1 (AP2 associated kinase 1)
- B3GALT1 (beta-1,3-galactosyltransferase 1)
- IL6ST (interleukin 6 cytokine family signal transducer)
- CYP1A2 (cytochrome P450 family 1 subfamily A member 2)
- ATG12 (autophagy related 12)
- CASP10 (caspase 10)
- FN1 (fibronectin 1)
- ESR1 (estrogen receptor 1)
- APOBEC3A (apolipoprotein B mRNA editing enzyme catalytic subunit 3A)
- CASKIN2 (CASK interacting protein 2)
- PHGDH (phosphoglycerate dehydrogenase)
- EP300 (EP300 lysine acetyltransferase)
- ALDOB (aldolase, fructose-bisphosphate B)
- PSMD4 (proteasome 26S subunit ubiquitin receptor, non-ATPase 4)
- BEST2 (bestrophin 2)
- SPICE1 (spindle and centriole associated protein 1)
- NUBP2 (NUBP iron-sulfur cluster assembly factor 2, cytosolic)
- AURKA (aurora kinase A)
- AMT (aminomethyltransferase)
- MAP1A (microtubule associated protein 1A)
- BNC2 (basonuclin zinc finger protein 2)
- HEMK1 (HemK methyltransferase 1, mitochondrial release factors N(5)-glutamine)
- APEH (acylaminoacyl-peptide hydrolase)
- OR1D2 (olfactory receptor family 1 subfamily D member 2)
- CD84 (CD84 molecule)
- GFPT1 (glutamine--fructose-6-phosphate transaminase 1)
- CCNF (cyclin F)
- HNRNPH2 (heterogeneous nuclear ribonucleoprotein H2)
- PPID (peptidylprolyl isomerase D)
- AMZ2 (archaelysin family metallopeptidase 2)
- CLN5 (CLN5 lysosomal BMP synthase)
- PTK2B (protein tyrosine kinase 2 beta)
- ANKRD12 (ankyrin repeat domain 12)
- E2F4 (E2F transcription factor 4)
- MVB12B (multivesicular body subunit 12B)
- CACNB2 (calcium voltage-gated channel auxiliary subunit beta 2)
- CD81 (CD81 molecule)
- AHCYL2 (adenosylhomocysteinase like 2)
- AQP9 (aquaporin 9)

Down-regulated or lower (44):
EYA2, ZNHIT3, CD7, PPFIBP2, BAD, ZXDC, ARHGEF18, ZNF79, ZWILCH, CCDC25, CAV1, LINC00574, KLHL35, ZNF787, AGXT, ESR1, TBC1D31, CTBP2, PPP2R3C, GORASP2, KRT31, ELOC, CLEC1B, RREB1, CASP1,
AVEN, NPEPL1, IGFBP1, FXR1, EDA2R, WNT7A, CAPN10, RPA1, PPIA, CD3E, WSB2, IARS2, COPS7B, ITGA8, ZNHIT6, ZNHIT2, COL4A3, ITGB4, PKLR
